Set: ICI-199441
Species: Homo sapiens
Database: Enrichr library LINCS L1000 Chem Pert Consensus Sigs
Set type: genes differentially expressed after treatment with a drug or compound
Resource: https://maayanlab.cloud/sigcom-lincs/#/Download

Up-regulated or higher (246):
ABCA1, ABLIM1, ACAT2, ACLY, ACP6, ADAMTS5, ADD3, ADH1C, ADIPOR2, AHNAK2, AKR1B10, AKR1C2, AKR1C3, ALDH3B2, ALDOC, ANKRD10, AQP3, ARHGAP12, ARID4B, ASCL1, ATRX, BASP1, BDH2, BEX3, BMPR1A,
BNIP3L, BRINP3, C1RL, C1S, C3, CASP2, CCNG2, CD59, CD81, CDC25B, CDIPT, CEBPB, CFB, CLDN10, CLGN, CLU, COL6A1, CP, CPS1, CPT1A, CRABP2, CSRP2, CSTA, CX3CR1, CXADR,
CYB5A, CYP26B1, CYP51A1, DACH1, DBI, DDIT4, DEPP1, DHCR24, DHCR7, DHRS2, DNAJA1, DNAJC12, DRC9, DSP, EBP, ECM1, ELOVL5, ERG28, ETNPPL, F3, FABP7, FADS1, FADS2, FAM13B, FASN,
FBXL12, FCGBP, FDFT1, FDPS, G6PD, GALNT7, GAS1, GATM, GBP2, GGPS1, GJA1, GLUL, GNAS, GOLGA8A, GOLGA8H, GOLPH3L, GPX4, GRAMD2B, HAL, HAMP, HBP1, HECA, HMGCR, HMGCS1, HNMT,
HPGD, HSD17B2, HSD17B7, IDH1, IDI1, IFI16, IFI27, IFI44L, IFI6, IFITM1, IFITM2, IL1RN, INSIG1, IRF9, IRS2, JAKMIP2, KCNN4, KDSR, KRT14, KRT5, LAMB3, LBH, LIMCH1, LMO2, LSS,
LYPD1, LYPLA1, MAFB, MAGED2, MAN1C1, MARCKS, MARCKSL1, MEIS1, MINDY1, MKNK1, MMD, MMP7, MREG, MSMO1, MSX1, MXI1, NARF, NAV2, NDP, NPTX2, NRIP3, NRN1, NSDHL, NUPR1, NXT2,
ORAI3, P4HA1, PABPC3, PANK3, PAPSS1, PCYOX1, PDCD6, PDGFD, PDLIM1, PGD, PHKA2, PI3, PLPP3, PLTP, PNRC1, POLD4, PPOX, PPP1CC, PPP1R3C, PSCA, PSD3, PTN, PTPRK, PVALB, RAB13,
RAP1GAP, RASSF2, REG1A, REG1B, RFNG, RIN2, RNASET2, RP2, RUNX1, RUNX1T1, S100A2, S100A7, SC5D, SCD, SDCBP, SELENOP, SEMA6A, SERF2, SERPINA3, SERPINB5, SH3BGRL, SLC25A1, SLC2A10, SLC2A5, SLPI,
SMARCA1, SOX11, SOX9, SPARC, SPARCL1, SPINK1, SPRED2, SQLE, SREBF1, SREBF2, SRP14, SSPN, STON1, STXBP2, TCEAL9, TCIRG1, TFPI, TIMP4, TKTL1, TLE1, TLR4, TM4SF4, TMC5, TMEM230, TMEM41B,
TMEM45A, TMEM97, TNFSF10, TRIM36, TSPAN8, TSPO, TUBA1A, TUBB, TUBB2A, TUBB2B, UBA1, UCP2, UGDH, UPF3A, USP9X, VIM, WLS, ZFAND6, ZIC1, ZNF395, ZNF573

Down-regulated or lower (245):
RTN2 SERPINE2 HLA-DQA1 NUP58 DLC1 GNAL SLC25A12 DDX3Y THOC7 SUV39H1 COBLL1 FGL2 GAB2 COPS3 LAMP5 TIMM13 PDE4B HBEGF ACTA1 UGCG CITED2 EEF1A2 PARM1 MYH2 GPR183
ICAM1 LAP3 PFDN4 SFTPD ID1 TIMM17A CCL19 POSTN P2RX5 KCTD5 SLAMF7 THUMPD2 TNNC1 ODC1 SPRY1 HERPUD1 CHMP4A HBD JCHAIN COL4A2 LRPPRC HOMER1 TNNC2 PTS NR4A1
GLS PPP1R15A EGR1 NEDD9 ETFA NLE1 HBB FGF13 CA12 PPIH KRR1 GNG7 CCN1 TIMM9 DBF4 IRF8 MZB1 COTL1 LEF1 CD55 AMOTL2 CYTIP SMS RPL26L1 TPSAB1
SMAD7 BYSL SATB2 PNO1 RELN SRPRB TENT5C CLDN4 CD69 RRM2 POLE3 ENDOD1 PHLDA1 CCT6A SF3A2 PCP4 ADGRF5 CXCL13 MAD2L1 CKM CD19 STUB1 SMURF2 GZMK SFTPA2
ATP6V1D CXCL9 PRR7 ADCY9 SFTPB BTG3 CXCL1 CDC42EP3 TNFRSF17 MRPL35 RAPGEF5 GINS2 P3H2 NDUFS1 EIF4G1 MRPS2 KPNA4 AREG DPH2 MCOLN1 CNPY3 CXCL8 ACTN2 ENC1 VCPKMT
RGS2 DDN POU2AF1 ADRM1 FIS1 SFTPC TIGAR TTC27 NDUFAF4 ECPAS LDB3 PDE4D CCDC59 SOSTDC1 CNOT4 LSM5 CLDN3 PSMB10 ABCE1 PSPC1 TYMS MRPL57 CLIC5 SHC1 C1QBP
VRK2 SLC39A8 SELL MYO5A ITGA4 ZNF593 GYPC CADM1 TNFRSF12A IPO13 FASTKD4 PLN APOBEC3G FASTKD2 CXCL12 SINHCAF GPR18 ATP8A1 GZMB RIOX2 RWDD1 SLC11A2 HDAC9 NFU1 ACAT1
FCN1 MAP7 BCAM PMM2 LYZ ICAM2 HAT1 CEBPZ LMNB2 PTGER4 TSLIG3A SVIL CYP1A1 SLC2A4RG CA2 GADD45B CD48 CD38 IARS2 CCN2 PHLDA2 HOXC10 NFATC3 PLK2 TPD52L1
SEC23A CX3CL1 LSM7 RORA CMC2 CD200 RRS1 GLRX2 HMGB2 ABCB1 IMP4 MRPL33 SERPINE1 EIF1AY PPIF ELF5 CDC20 DTL PRC1 ARPP19 RRP15 KRT18 TRPV2 CDC25A NELL2
EAF2 RCAN1 IDH3A AGR2 DDX10 RPS4Y1 TGFBR2 LAMP3 CAPN3 IRF4 KDM5D POLR1E EIF3J GRWD1 SNAPC5 NGRN PROM1 JMJD6 CALB1 TGFBI
